# linc1552 experiment 138

Organism: Mus musculus
Source: LncRNA2Target, expression changes after lncRNA knockdown or overexpression

Genes that go up (7):
2310047K21Rik, 6230424C14Rik, Ccdc187, Ccnt2, Ikzf3, Macroh2a2, Mageb4

Genes that go down (14):
- 2610002J23Rik (RIKEN cDNA 2610002J23 gene)
- Nek3 (NIMA (never in mitosis gene a)-related expressed kinase 3)
- Tsn (translin)
- Dnajc1 (DnaJ heat shock protein family (Hsp40) member C1)
- Prkab2 (protein kinase, AMP-activated, beta 2 non-catalytic subunit)
- Tcn2 (transcobalamin 2)
- Golga7 (golgin A7)
- Rhoq (ras homolog family member Q)
- Prr13 (proline rich 13)
- AU020206 (expressed sequence AU020206)
- B230219D22Rik (RIKEN cDNA B230219D22 gene)
- Hdac3 (histone deacetylase 3)
- Aplp2 (amyloid beta precursor-like protein 2)
- Srek1ip1 (splicing regulatory glutamine/lysine-rich protein 1interacting protein 1)
